Set: CPC016 MCF7 6H-spiperone-10.0
Species: Homo sapiens
Database: Enrichr library LINCS L1000 Chem Pert
Set type: genes differentially expressed after treatment with a drug or compound
Resource: https://clue.io/

Up-regulated or higher (38):
ADH5 AKR1C1 ATF2 ATP11B C5 CASP10 CBLL1 CDHR1 CIB2 CLCNKB COLGALT2 DCAF6 DECR2 DSG2 EPHA3 EPN2 ERLIN1 FDFT1 FRS3 GATA3 GCFC2 GDI2 GNL3L HERC6 KDM4A
MCOLN1 MEAK7 MTNAP1 NPM1 PRKAG2 PRKX PTK2B PTPRC SNCA SSBP2 TPM1 TRIM13 TRIM2

Down-regulated or lower (28):
- ABHD5 (abhydrolase domain containing 5, lysophosphatidic acid acyltransferase)
- ADSS2 (adenylosuccinate synthase 2)
- AHCYL2 (adenosylhomocysteinase like 2)
- ATG9A (autophagy related 9A)
- ATP2A3 (ATPase sarcoplasmic/endoplasmic reticulum Ca2+ transporting 3)
- ATP8B4 (ATPase phospholipid transporting 8B4 (putative))
- C2 (complement C2)
- CALM1 (calmodulin 1)
- CCDC33 (coiled-coil domain containing 33)
- CD7 (CD7 molecule)
- CMPK1 (cytidine/uridine monophosphate kinase 1)
- CPNE3 (copine 3)
- DLK2 (delta like non-canonical Notch ligand 2)
- DYRK1B (dual specificity tyrosine phosphorylation regulated kinase 1B)
- ESD (esterase D)
- IKBKB (inhibitor of nuclear factor kappa B kinase subunit beta)
- KYAT3 (kynurenine aminotransferase 3)
- MTCL1 (microtubule crosslinking factor 1)
- NPEPL1 (aminopeptidase like 1)
- PKLR (pyruvate kinase L/R)
- PPP1R17 (protein phosphatase 1 regulatory subunit 17)
- PRPF4 (pre-mRNA splicing tri-snRNP complex factor PRPF4)
- REEP4 (receptor accessory protein 4)
- RPA1 (replication protein A1)
- RREB1 (ras responsive element binding protein 1)
- WNT7A (Wnt family member 7A)
- WSB2 (WD repeat and SOCS box containing 2)
- ZNF586 (zinc finger protein 586)
